# MGS853 Murine age30months gastroc calorie restricted v cont GSE11291

Organism: Mus musculus
Source: Enrichr library SysMyo Muscle Gene Sets
Set type: genes differentially expressed in disease samples or models against controls
Resource: http://sys-myo.rhcloud.com/

Up-regulated or higher (35):
- 1700034J04Rik (RIKEN cDNA 1700034J04 gene)
- Bvht (braveheart long non-coding RNA)
- Chrac1 (chromatin accessibility complex 1)
- Ctla2b (cytotoxic T lymphocyte-associated protein 2 beta)
- Ddit4 (DNA-damage-inducible transcript 4)
- Depp1 (DEPP1 autophagy regulator)
- Eeig2 (EEIG family member 2)
- F2r (coagulation factor II thrombin receptor)
- Fam107a (family with sequence similarity 107, member A)
- Foxo1 (forkhead box O1)
- Foxo4 (forkhead box O4)
- Gabrr2 (gamma-aminobutyric acid type A receptor subunit rho 2)
- Gm11508
- Lgals3 (lectin, galactose binding, soluble 3)
- Map3k3 (mitogen-activated protein kinase kinase kinase 3)
- Map3k6 (mitogen-activated protein kinase kinase kinase 6)
- Marf1 (meiosis regulator and mRNA stability 1)
- Mief2 (mitochondrial elongation factor 2)
- Miga2 (mitoguardin 2)
- Mt2 (metallothionein 2)
- Nfil3 (nuclear factor, interleukin 3, regulated)
- Nmb (neuromedin B)
- Nr4a3 (nuclear receptor subfamily 4, group A, member 3)
- Peds1 (plasmanylethanolamine desaturase 1)
- Pim3 (Pim3, proto-oncogene, serine/threonine kinase)
- Plin5 (perilipin 5)
- Pnpla3 (patatin-like phospholipase domain containing 3)
- Rbp7 (retinol binding protein 7, cellular)
- Pttg1ip (pituitary tumor-transforming 1 interacting protein)
- Rps14 (ribosomal protein S14)
- Tcim (transcriptional and immune response regulator)
- Trim63 (tripartite motif-containing 63)
- Vmn1r58 (vomeronasal 1 receptor 58)
- Zfp385a (zinc finger protein 385A)
- Zim3 (zinc finger, imprinted 3)

Study: GSE11291
